CPC014 PC3 24H-s1042-10.0
Homo sapiens, Enrichr library LINCS L1000 Chem Pert

Set type: genes differentially expressed after treatment with a drug or compound
Resource: https://clue.io/

Up-regulated or higher (20):
ADH5, ALDH6A1, ARHGAP28, ASRGL1, C2CD5, CA12, CBFA2T2, CCND2, CD4, CHRDL1, CRY2, DSG2, FUBP1, GNB5, KRIT1, NAXD, SNCA, UGGT1, VWA7, ZNHIT2

Down-regulated or lower (13):
- CDKN2D (cyclin dependent kinase inhibitor 2D)
- DTNB (dystrobrevin beta)
- AKT1 (AKT serine/threonine kinase 1)
- CDH6 (cadherin 6)
- ADCK2 (aarF domain containing kinase 2)
- CDC16 (cell division cycle 16)
- STAT5B (signal transducer and activator of transcription 5B)
- IFT122 (intraflagellar transport 122)
- AGRN (agrin)
- ABHD2 (abhydrolase domain containing 2, acylglycerol lipase)
- OXCT1 (3-oxoacid CoA-transferase 1)
- ALDH3A1 (aldehyde dehydrogenase 3 family member A1)
- COL10A1 (collagen type X alpha 1 chain)
